Organism: Homo sapiens
Source: Enrichr library LINCS L1000 Chem Pert
Set type: genes differentially expressed after treatment with a drug or compound
Resource: https://clue.io/

Up-regulated or higher (107):
A2M, AAMDC, ABCC3, ADCY1, ALOX5AP, AMIGO2, ANKRD10, ANKRD36B, APOD, ATP6V0E1, ATP9A, BAZ2B, C14orf132, C1RL, CALCOCO1, CAMK2N1, CAPG, CBLB, CCNG2, CD36, CD63, CDKN1C, CHI3L1, CLEC2B, COL4A5,
COL9A2, CPD, CST1, CTSA, DAB2, DUSP10, ERBB3, FOXN3, FOXO4, GOLGA8A, GOLGA8B, GPATCH8, GPNMB, GRAMD2B, HDAC6, HLA-E, IDS, IRF9, IRS1, LAMP2, LCN2, LGALS1, LGALS8, LINC00342, LOC399491,
LOX, MARCKSL1, MEF2C, MEIS1, MINDY1, MLPH, MOAP1, MT1F, MT1H, MT1X, MVP, MXI1, NAV2, NNMT, NOTCH2NLA, NPC2, NPIPA1, NRIP1, NUPR1, OBSL1, ORAI3, OXTR, PDGFD, PDGFRA, PDLIM5,
PHYH, PROM1, PXDC1, QPRT, RAP1GAP, RASGRP1, RUNX1, SEMA5A, SH3BGRL, SLC2A10, SNHG32, SOD2, SOX4, SPATA20, SPOCK1, SQSTM1, STC1, SULT1A1, SULT1C2, SYT17, TCN1, TNFSF10, TPP1, TRIM22, TRPS1,
UCP2, VAT1, VNN1, WFDC2, YPEL5, YTHDF1, ZNF91

Down-regulated or lower (109):
- ADIRF (adipogenesis regulatory factor)
- AP2B1 (adaptor related protein complex 2 subunit beta 1)
- ARPP19 (cAMP regulated phosphoprotein 19)
- ATP1B1 (ATPase Na+/K+ transporting subunit beta 1)
- AUTS2 (activator of transcription and developmental regulator AUTS2)
- BIRC5 (baculoviral IAP repeat containing 5)
- BOP1 (BOP1 ribosomal biogenesis factor)
- CAV1 (caveolin 1)
- CCNA2 (cyclin A2)
- CD24 (CD24 molecule)
- CD320 (CD320 molecule)
- CDC20 (cell division cycle 20)
- CDC25A (cell division cycle 25A)
- CDC42 (cell division cycle 42)
- CDC6 (cell division cycle 6)
- CDK1 (cyclin dependent kinase 1)
- CENPU (centromere protein U)
- CHEK2 (checkpoint kinase 2)
- CKS1B (CDC28 protein kinase regulatory subunit 1B)
- CKS2 (CDC28 protein kinase regulatory subunit 2)
- COL6A2 (collagen type VI alpha 2 chain)
- CYCS (cytochrome c, somatic)
- DCK (deoxycytidine kinase)
- DDX10 (DEAD-box helicase 10)
- DDX39A (DExD-box helicase 39A)
- DLEU1 (deleted in lymphocytic leukemia 1)
- DNAJC9 (DnaJ heat shock protein family (Hsp40) member C9)
- DTL (denticleless E3 ubiquitin protein ligase adapter)
- DUSP5 (dual specificity phosphatase 5)
- EIF1AX (eukaryotic translation initiation factor 1A X-linked)
- ENPP2 (ectonucleotide pyrophosphatase/phosphodiesterase 2)
- EXO1 (exonuclease 1)
- FABP5 (fatty acid binding protein 5)
- FEN1 (flap structure-specific endonuclease 1)
- FERMT1 (FERM domain containing kindlin 1)
- FGFBP1 (fibroblast growth factor binding protein 1)
- FOSL1 (FOS like 1, AP-1 transcription factor subunit)
- GINS2 (GINS complex subunit 2)
- GPRC5A (G protein-coupled receptor class C group 5 member A)
- GRWD1 (glutamate rich WD repeat containing 1)
- HMGB2 (high mobility group box 2)
- HMGCS1 (3-hydroxy-3-methylglutaryl-CoA synthase 1)
- HSPD1 (heat shock protein family D (Hsp60) member 1)
- HSPH1 (heat shock protein family H (Hsp110) member 1)
- IPO5 (importin 5)
- JPT1 (Jupiter microtubule associated homolog 1)
- KPNA2 (karyopherin subunit alpha 2)
- KRT13 (keratin 13)
- KRT19 (keratin 19)
- KRT6A (keratin 6A)
- LIG1 (DNA ligase 1)
- LMNB1 (lamin B1)
- MAD2L1 (mitotic arrest deficient 2 like 1)
- MALL (mal, T cell differentiation protein like)
- MCM10 (minichromosome maintenance 10 replication initiation factor)
- MCM2 (minichromosome maintenance complex component 2)
- MCM3 (minichromosome maintenance complex component 3)
- MCM4 (minichromosome maintenance complex component 4)
- MCM5 (minichromosome maintenance complex component 5)
- MCM6 (minichromosome maintenance complex component 6)
- NELL2 (neural EGFL like 2)
- NME1 (NME/NM23 nucleoside diphosphate kinase 1)
- NR1H2 (nuclear receptor subfamily 1 group H member 2)
- ODC1 (ornithine decarboxylase 1)
- PAICS (phosphoribosylaminoimidazole carboxylase and phosphoribosylaminoimidazolesuccinocarboxamide synthase)
- PBK (PDZ binding kinase)
- PCNA (proliferating cell nuclear antigen)
- PDLIM1 (PDZ and LIM domain 1)
- PLK1 (polo like kinase 1)
- PNP (purine nucleoside phosphorylase)
- POLE2 (DNA polymerase epsilon 2, accessory subunit)
- PON3 (paraoxonase 3)
- POU4F1 (POU class 4 homeobox 1)
- PRMT1 (protein arginine methyltransferase 1)
- PRPS1 (phosphoribosyl pyrophosphate synthetase 1)
- RAD23B (RAD23 nucleotide excision repair protein B)
- RCC1 (regulator of chromosome condensation 1)
- RFC2 (replication factor C subunit 2)
- RFC3 (replication factor C subunit 3)
- RRM1 (ribonucleotide reductase catalytic subunit M1)
- RUVBL2 (RuvB like AAA ATPase 2)
- S100A2 (S100 calcium binding protein A2)
- S100A9 (S100 calcium binding protein A9)
- SCARB1 (scavenger receptor class B member 1)
- SERPINE2 (serpin family E member 2)
- SFN (stratifin)
- SLBP (stem-loop histone mRNA binding protein)
- SLC27A2 (solute carrier family 27 member 2)
- SLC35F2 (solute carrier family 35 member F2)
- SLIT2 (slit guidance ligand 2)
- SNRPB (small nuclear ribonucleoprotein polypeptides B and B1)
- SORD (sorbitol dehydrogenase)
- SPINK5 (serine peptidase inhibitor Kazal type 5)
- SPRR1A (small proline rich protein 1A)
- SPRR1B (small proline rich protein 1B)
- SPRR3 (small proline rich protein 3)
- SRM (spermidine synthase)
- SUV39H1 (SUV39H1 histone lysine methyltransferase)
- TAGLN2 (transgelin 2)
- TFRC (transferrin receptor)
- TK1 (thymidine kinase 1)
- TMPO (thymopoietin)
- TRIP13 (thyroid hormone receptor interactor 13)
- TUSC3 (tumor suppressor candidate 3)
- TYMS (thymidylate synthetase)
- UBE2S (ubiquitin conjugating enzyme E2 S)
- VRK1 (VRK serine/threonine kinase 1)
- XPO7 (exportin 7)
- YKT6 (YKT6 vesicular SNARE protein)

Gene list: LJP007 HT29 24H-NVP-TAE226-10
